Organism: Mus musculus (genes given as human orthologs)
Source: Harmonizome dataset GEO Signatures of Differentially Expressed Genes for Gene Perturbations
Set type: gene perturbation
Association: gene-gene associations by differential expression of gene A following perturbation of gene B
Measurement: gene expression by microarray

Increased expression (226):
RPS10, CCDC70, SYCP2, BHMT, PTPN23, NAP1L3, PGM5, MGP, CGN, GDF5, HES7, CIMAP1A, SLC9A4, SHQ1, CREB3L3, FABP4, EN2, FBXW5, TMPRSS3, MAS1, ANKRD42, UPK3B, UNC5A, NDUFA6, SNED1,
P4HA1, SBF1, MYO1G, FSCN3, PDCD5, PABPC5, TUBB3, PPARA, TMEM174, ZNHIT1, USP13, CDC42BPB, GK2, SMC1B, SIRPB1, BET1, EXOC6B, MTHFD2L, HTR1A, SSBP1, SERPINI2, SPARCL1, ATP1B4, ITGA7, OIT3,
HOXD3, ATP5PB, PRKAB1, GALNT9, SIPA1L1, RWDD2B, FAM131A, WDR31, PCDHA11, LRATD1, DNAH6, CHID1, UBR2, UNC45B, MERTK, APBA2, ADGRB2, SSH1, CPLX4, VGF, ASIC5, SDHB, FABP7, HDDC2, CYB5R4,
SYCE3, AHRR, BTK, STAP1, KIF15, MARCO, TMEM63A, LUM, SOX10, EIF2B3, BTF3L4, SLAMF6, NPHS1, MGST3, FZR1, SLC38A2, LHFPL5, WWC2, GRB2, KCND3, EIF3D, TXNDC9, ARHGEF39, SLC3A1, KCTD8,
GADD45GIP1, SNX19, YIPF3, AKR1A1, NEUROD6, TEKTL1, SANBR, RIPK3, SPTAN1, GHSR, KCNN3, VBP1, PPP1R1A, RAPGEF5, CYTH4, C2CD4B, LYPD3, PSD2, DNAJC8, DEPDC1B, PTGDR2, SCAND1, TSSK2, TMEM45B, SH2D2A,
HAUS7, PHTF2, CFHR1, KLHL27, FOXJ1, TXNDC2, KCNJ8, CNDP1, ZNF560, SPATA25, PTPRA, DDX23, GTF2A1, RALYL, HEMGN, GPR17, DUOXA1, LYG1, RPRML, LRRC14, CD300LG, ABCC8, IRX6, MYOZ3, CCDC110,
NDUFA3, EDRF1, STAT4, NF2, CACNA1S, SLC39A4, THADA, MARCHF4, CANX, FAM3D, DSG1, SSH3, GPRC5A, FAM20A, EP400, ZYG11A, NUDT2, GFAP, LOC100130301, MAPK13, SLC4A1AP, CD226, AMDHD1, AGR2, ETNK2,
LRTM2, COL27A1, UBR1, HABP4, P4HA2, SERTM1, CLDN10, CELF3, LOC102723545, RPS21, ABLIM2, MEOX1, FLJ22184, NCDN, DYNLRB2, TBX6, TTC4, GPR179, AKNA, BHLHE22, GIMAP1, LPAR1, SNAP47, PRPH2, LRRN1,
PRR9, HOXA13, TRAF3IP3, KCNH8, UBE2D1, HDAC3, COQ6, HS3ST6, ZFYVE19, DNHD1, MCL1, KCTD7, CHST3, GCN1, ATP5MC3, RBMX, CHMP1A, SHKBP1, IL12B, SPSB2, SDSL, GPR62, PDE6B, SERPINA5, SEC61A1,
PRKAR1A

Decreased expression (242):
ACHE, ACIN1, ACOX3, ACP1, ACTRT1, AGR3, AIP, AKR1C3, ALDH1A2, ALG5, ANGPTL3, ANKRD31, APOBEC1, ARF1, ARHGEF37, ARID5A, ARMCX3, ASB13, ASPA, ATAD5, ATF3, ATP10A, AXDND1, BAHD1, BCAS2,
BHLHE23, BIRC2, BLTP3A, BMP10, C1QA, C1QTNF12, CBFB, CCDC125, CCL11, CCRL2, CD274, CD2BP2, CD72, CDC42EP1, CDC73, CDX4, CEP170B, CHEK1, CHRNA2, CHRND, CLDN16, CLDN19, CLEC4F, CLGN, CMKLR1,
CMPK2, COL10A1, CPZ, CRISP1, CRTAC1, CSPG4, CST5, CTDSPL2, CTSS, CTXN3, CXCL10, CYC1, DNAJA2, DNAJB7, E2F2, ECE1, EFHD1, EIF4G2, ELMO1, EMILIN2, ENKD1, ENTREP2, ERN2, ETFA, FAM50B,
FAR1, FBXO17, FLII, FOXL2, FOXRED1, GABRA2, GALNT16, GATA5, GBP3, GBX2, GINS1, GKAP1, GPR4, GRIN3B, GRM4, GSPT2, H1-10, HDAC1, HDC, HERC6, HOMER1, HSPA1L, IFIT2, IFNB1, IHH,
IL6, INKA1, IP6K3, IQCF5, ITGA10, KCNE4, KLF1, KRT1, KRT34, KRTAP11-1, KRTAP13-1, LAP3, LEF1, LINGO3, LMO2, LOC100505478, LOC728392, LRRC66, LY6D, MAEL, MANEA, MARK3, MELK, MLANA, MLKL,
MMP13, MPEG1, MRPL44, MUSTN1, MYBPC1, MYOT, NEFL, NKX2-8, NLRC5, NLRP10, NLRP4, NOG, NOL12, NOP10, NUDC, OAS3, OASL, OPA1, OPN1LW, OSBPL10, P2RY10, PADI1, PAFAH1B2, PAQR3, PAX5,
PCDHA12, PDE4B, PDX1, PES1, PEX3, PGS1, PIK3C3, PITX3, PKIA, PLA2G10, PLAC1, PNLIPRP2, POU2F1, PPARGC1A, PPP2R2B, PRAMEF12, PRDM11, PRRG2, PSMB9, PSTPIP1, PTHLH, PTPN13, PYCR3, RAB20, RAX,
RBM41, RGR, RND1, RPL18, RPL19, RPLP0, RPS17, RPS19, RPS3, RSAD2, SDR42E1, SERPINB2, SETD6, SF3A3, SHANK3, SHARPIN, SLC16A1, SLC16A14, SLC25A18, SLC2A12, SLC36A1, SLC38A5, SLC39A14, SLC5A7, SLC9B2,
SMARCA4, SNRK, SNX3, SNX33, SOX13, SP1, STEAP2, STK32C, STK33, STT3B, SULT1C3, TAS1R2, TBC1D22A, TDRD3, TGIF2, TLR3, TM6SF1, TMEM161A, TMEM258, TMEM270, TMEM61, TMUB1, TNFSF14, TPH2, TPR,
TPSG1, TREH, TRIM44, TRIM67, TRPC6, TTLL10, TWSG1, UBE2V1, ULK1, UNC13B, VEPH1, VIL1, VPS26C, VPS8, VSIG4, ZBP1, ZNF48

Gene set: KDM1A_KD_GDS5055_457_mouse_adipose tissue
Study: GDS5055
Link: http://www.ncbi.nlm.nih.gov/geo/query/acc.cgi?acc=GDS5055
